Set: Pcgf6 KD mouse GSE56126 sample 1340
Species: Mus musculus
Database: Enrichr library Gene Perturbations from GEO
Study: GSE56126
Set type: genes differentially expressed after knockdown, knockout, mutation or overexpression of the named gene
Resource: http://www.ncbi.nlm.nih.gov/geo/

Up-regulated or higher (397):
Slco2a1, Akr1c18, Tent5d, Usp17lc, Liph, Tex101, Bbof1, Ccdc122, Gm8050, Serpinb8, Gm13043, Igf2r, Prxl2a, Ifi203, Tmem108, Gdpd1, Tmed3, Mfsd1, Magec2, Tcl1, Slc7a11, Pramel1, Gprc5a, Dmrt1, Igsf21,
Ifih1, Casp8, Flnc, Sprr2a2, Gvin4, Tmem92, Gabra4, Dgat2, Serpinh1, Snx7, Adamts1, Taf9b, Rnf217, Susd1, Tex12, Cpm, Rhox9, Tex13b, Tbx3, Nudt10, Calb2, Npnt, Fam174b, Klhl22, Il13ra1,
Rnf157, Tex19.1, Slc25a24, Gm10413, Gal, Gabre, Pcdh11x, Spmip4, Mei1, Cyp4a12b, Gstm5, Glis3, Htr2a, Dazl, Rbm44, Nxf2, Hmgn3, Gstm6, Adad1, Eif1ad7, Tspan12, Alyreffm9, Usp17ld, Tgm1, Nrk,
Bin2, Pramel19, Klk10, Cpn1, Rhox6, Stambpl1, Gm2897, Sdr39u1, Gmnc, Prkg1, Ets2, Scnn1a, Tktl1, Plin2, Gm5797, Ica1, D830030K20Rik, Arhgdib, Pramel39-ps, Zfyve16, Gm5458, Gpa33, Pglyrp1, Gstz1, Rec114,
Acat1, Or4f14b, Morc4, Spopfm2, Fam221a, Cyp2r1, Mfsd2a, Lce1h, Masp1, Pogk, Arhgap20, Plagl1, Tspan6, Gm3667, H60b, Mogat2, Tdpoz7, Rgs2, Prl2c5, Vegfc, Nxf3, Tmem144, Usp11, Parp12, Pcdh7,
Clca1, Il1rl1, Gpat2, Gm3558, Tdpoz3, Gm3020, Gm3173, Cd109, Mns1, Aoc1, Eif1ad15, Gatm, Gm9, Ct55, P4ha2, Adgrg2, Zbtb32, Trpa1, Ereg, Rtl8a, Mlf1, Sprr2a1, Pex2, Lacc1, Sycp3,
Hpse2, Rmdn1, Pramel52-ps, Ddah1, Sgpp1, Gpx6, Crxos, Gca, Smarca2, Fam111a, Radx, Gvin2, Ifi205, Glrx, Tacr2, Mab21l1, Usp17la, Ripk3, Tdpoz8, Ubash3b, Obi1, Rasef, Gpx2, Hey2, Pramel13,
Fam120c, Pla2g4a, Taf7l, Krt8, Snca, Mageb4, Nrp1, Ddx60, Bmp8b, Krt18, Tmem18, Nucb2, Crct1, Clu, Pvr, Kirrel1, Zfp677, Cd38, Pus7l, Macir, Slc4a5, Il24, Sema3c, Ddx43, Usp26,
Gm3696, Tnfrsf12a, Map3k8, Cnksr2, Hsf5, Cpeb1, Rnf213, Eid1, Rnf17, St8sia6, Tex11, Ap3b2, Gm10340, Ly75, Dok5, Plbd1, Ccl3, Prg4, Gbp4, 8030474K03Rik, Arfgef1, Ddit3, Syce1, Usp17lb, Rasd2,
Zfp36l3, Popdc3, Nipal2, Nxt2, Tcam1, Speer6-ps1, Slc16a7, Ccl8, Gm15085, Ctsc, Gbp3, Cyp2j6, Sel1l, Hal, Adad2, Slc18a1, Psd4, Eif4a3l1, Fkbp6, Gm5796, Eif1ad6, Piwil2, Fry, Cnga4, Khdc3,
Kit, Tmem181c-ps, Boll, Msantd5f6, Fam234b, Vmn1r174, Gm3002, Lipa, Elf1, Tdrd1, Gm3373, Med12l, Xaf1, Gbp7, Slit2, Meioc, Rnf148, BC023829, Tanc2, Dsc2, Sohlh2, Zc3hav1, Pcdh9, Cadps2, Tcstv2c,
Chmp1b2, Slc25a31, Tdrkh, Gm3500, Irgm1, Lce1c, Sycp2, Trim68, Tcstv1a, Adgrg1, Ddx4, M1ap, Mmp13, Mmp3, Krtdap, Snx29, Lcp1, Casp7, FUT10, Gm10409, Zdhhc23, Gm3636, Zfp352, Tex16, Cpne5,
Htr5b, 4930447C04Rik, Gstm3, Letmd1, Tex15, Lamc2, Saa3, Niban1, Gm8159, Xlr4c, Accsl, Rarres1, Ahnak2, Krcc1, BC067074, Iho1, Egfl6, Zscan4b, Sgms2, Tnfaip2, Rab11fip5, Cav2, Mael, Cpsf4l, Anxa3,
Cryl1, 1700018B24Rik, Gpnmb, Cdc50b, Gbp2, Sting1, Cpe, Gm2237, Sycp1, BC147527, Tmem129, Hspa4l, Mras, Plaur, Dnajc3, Ldoc1, Usp40, Antxr2, Arsb, Catsperz, Neto2, Rhox13, Itpripl2, Ceacam10, Afap1,
Dusp9, Scml2, Vsnl1, Pou2f3, Prr23a3, Igfbp4, Pls1, Ddx25, Tacstd2, Stk31, Dmgdh, Trf, Serpinb5, Slc30a2, BC080695, Sp110, Pdk4, Rassf5, Gm3739, Htr1b, Zfp800, Vgll1, Scgn, Ttc28, Pcsk1,
Xlr3b, Ogn, Stxbp5, Gm10406, Mov10l1, Serpinb1a, Glrb, Hmga2, Tcl1b2, Hspa1b, Tuba3b, Krt19, T, Hormad2, Cd34, Rbbp6, Golim4, Plet1, Ube2ql1, Cnppd1, Alpk3, Elovl4

Down-regulated or lower (203):
Hsf2bp, Zfp607b, Mcf2, Dppa4, Mir329, Or8b53, Prickle1, Rab19, Eras, Sall2, Acsl4, Mtrr, Mreg, Mir433, D17H6S56E-5, H2al3, Efr3b, Or5bw2, Zic2, Sox12, Slc22a30, Cfap52, Ccdc85a, Or4k50, Mmp25,
Mir363, Chd9, Slc46a3, Phlda2, Sfxn1, Fsd1l, Rragd, Zfp979, Msi1, Bnip3, Ttc23, Tcf7l1, Mill1, Fgf5, Klhl4, Crisp1, Kcnj3, Mog, Nova1, Smarcad1, Ark2c, Ankrd6, Pcbd1, Zfp975, Prph,
Efna2, Pnldc1, Nnat, Frmd5, Wnk3, Trbv1, Spmap1, Pcyt1b, Ina, Nup62cl, Gpr19, Aldoc, Pim2, Foxi3, Rasgrp2, Mgme1, Epha7, Slc10a1, Cyyr1, Trim2, Upp1, Myb, Or5w1, Zfp640, Smarca1,
Fabp7, Reg1, Dll1, AF357341, Fbxo30, Zdbf2, Pten, Otx2, Pipox, Igkv10-96, Irs4, A230083G16Rik, Rian, Gng3, Mir19a, Ces1e, Zfp759, Wfdc18, Jam2, Mir679, 2310079G19Rik, Fam81a, Krtap5-2, Or14a260, Plk5,
Usp51, Ap1s3, Or52e7, Camkv, Slc1a3, Pfkl, Smoc1, Lix1, Pmel, Vmn1r2, Adamts6, Dnmt3b, Mir92-1, Gabra3, Slc16a3, Cer1, Awat2, Cdc14a, Sfmbt2, Baiap2l1, Efhd1, Zglp1, Adam23, Map7d3, Pax6,
Mir668, Pla2g1b, Rps6ka6, Rxrg, Nefl, Ptpa, BC068157, Snord1b, Enpp2, Nlrp4a, Fam199x, Fgf15, Vmn1r71, Mnd1, Hsd17b14, Rhpn2, Or6c6c, Lrp2, Zfp532, Or4x15, Slc6a15, Mir539, Aoah, Jakmip2, Platr8,
Mir15b, G730007D18Rik, Kcnj14, Slc27a2, Spta1, Ptch1, Mcts1, Mir297b, Svs3b, Gpr75, Fabp3, Igkv4-55, Rprd1a, Large2, Pcsk1n, Gab1, Serpina3m, Vrtn, AF357355, Snord61, Mir380, Hirip3, Aqp3, Mir300, Mir127,
Akap19, Or5d38, Zfp229, Plce1, Zcchc3, Zfp953, Etv2, Spon1, Or5b109, Aadat, Zic5, Tubb4a, Cenpw, Kbtbd6, C77370, Vamp7, Oprk1, Icosl, Etv1, Ndrg2, Zfp459, Dnmt3l, Gstt2, Calcr, Lpar4,
Galk1, Brme1, Pcgf6
